PVALB Interneuron Gene Module M6 From Cerebral Cortex PMID18849986
Mus musculus, Enrichr library HDSigDB Mouse 2021

Study: PMID:18849986
Set type: gene signatures collected for Huntington's disease research
Resource: https://www.hdinhd.org/

Genes (22):
Adam23, Akap6, Ank1, Asb13, Atp1a1, Chga, Fgf9, Hadh, Hspa12a, Ina, Nefh, Nefm, Pcp4, Pvalb, Scn1b, Slc17a6, Slc25a12, Slc38a1, Smyd2, Sv2c, Tpbg, Vamp1
